# thioridazine-1486

Organism: Homo sapiens
Source: Enrichr library Old CMAP
Set type: genes differentially expressed after treatment with a drug or compound
Resource: http://www.broadinstitute.org/cmap/

Up-regulated or higher (100):
AP1S1 LDLR IRS2 BAIAP2 ATF3 HDAC5 HMGCS1 KLF2 PMAIP1 SQSTM1 TENT5C H3C2 MICOS10P1 OASL RAB6A H4C5 JUN ETV5 BMERB1 KCNS1 H4C8 INSIG1 TRIM2 ICAM1 FAM174B
PLA2G3 RHOB NR4A2 CEMIP ISG20 SLCO4C1 RND1 NR4A3 RPS6KA5 GEM MKNK2 RGS2 H2AC8 DUSP4 SLC7A11 MBD1 CCNG2 FOS H2BC17 DDIT4 KLHL24 KLF6 FADS3 MAFB CBLB
MT2A AREG SYNGR3 GRB7 HES1 BHLHE40 MAFF FZD7 MT1F TRIB3 CLGN CGA SIK1 CLCF1 HBEGF H1-2 BAX S100P NDRG1 LAMP1 H2BC11 SAT1 EGR1 VEGFA CHAC1
ALPK1 CXCR4 DUSP1 H2BC21 TNFAIP3 PPP1R15A CCDC68 BCL6 AKR1C2 ZNF134 IFIT1 NR4A1 DDIT3 IER5 PER1 DLX2 MT1X HSPA6 DNAJB9 JUNB PHLDA1 KDM6B SOX9 LPIN1 ZFP36

Down-regulated or lower (100):
CCT6B, ZNF668, IL22, HARS2, FOXN2, SLC7A9, DCUN1D2, BRINP3, CYP2J2, OR7E156P, THNSL1, XYLT2, ERCC4, ATP8B2, SLC46A3, LIN7B, FADS2, TOE1, CDK3, ZNF573, PATJ, CRABP1, RIN2, ZNF767P, LHX6,
GABRB2, IFT46, MAP9, ARHGEF1, PODXL2, SMPD2, FGD1, ARRB2, HTR1E, NECAB3, GSTCD, TET3, JMJD4, PRKCE, C9orf40, SLC20A2, IFI35, LOC257152, LRP2, MUM1, LOC729991, SCUBE2, VEGFC, TRPM4, FSTL3,
ARHGAP4, C19orf73, INCENP, ACADS, B4GALT2, MLYCD, SLC25A21, PCYOX1L, MYO9A, PP14571, GNG7, KCTD20, DGCR11, LOC100288413, SYTL2, IL17RA, BFSP1, RPIA, UBQLN4, RSPH14, FUT4, NEIL3, CIDEC, ATAD5, RAB8B,
CUL9, SAMHD1, P2RY2, LRRC61, CNNM1, INF2, MINDY3, POLH, FPGT, TWSG1, PIK3R2, LTBP2, A4GALT, PRR15L, DEF6, GORASP1, SPRYD7, SLC22A14, BTBD7, RNF39, C1orf35, KLF7, PRELID3A, ZSCAN31, C5
